CPC017 A375 6H-bcl-2 inhibitor-10.0
Homo sapiens, Enrichr library LINCS L1000 Chem Pert

Set type: genes differentially expressed after treatment with a drug or compound
Resource: https://clue.io/

Up-regulated or higher (68):
- LDB1 (LIM domain binding 1)
- UBQLN2 (ubiquilin 2)
- IDH3B (isocitrate dehydrogenase (NAD(+)) 3 non-catalytic subunit beta)
- DRAM1 (DNA damage regulated autophagy modulator 1)
- NPBWR2 (neuropeptides B and W receptor 2)
- HSP90B1 (heat shock protein 90 beta family member 1)
- ABR (ABR activator of RhoGEF and GTPase)
- FOXC2 (forkhead box C2)
- MVB12B (multivesicular body subunit 12B)
- AMZ2 (archaelysin family metallopeptidase 2)
- KCNMA1 (potassium calcium-activated channel subfamily M alpha 1)
- CBLL1 (Cbl proto-oncogene like 1)
- ZNF586 (zinc finger protein 586)
- DNTTIP2 (deoxynucleotidyltransferase terminal interacting protein 2)
- ZNF329 (zinc finger protein 329)
- NREP (neuronal regeneration related protein)
- SYNGR3 (synaptogyrin 3)
- OLFML2B (olfactomedin like 2B)
- AKT3 (AKT serine/threonine kinase 3)
- PKP3 (plakophilin 3)
- ELAVL1 (ELAV like RNA binding protein 1)
- ERLIN1 (ER lipid raft associated 1)
- IDUA (alpha-L-iduronidase)
- VWA7 (von Willebrand factor A domain containing 7)
- B9D2 (B9 domain containing 2)
- CORO1A (coronin 1A)
- POLD4 (DNA polymerase delta 4, accessory subunit)
- HSD17B11 (hydroxysteroid 17-beta dehydrogenase 11)
- DICER1 (dicer 1, ribonuclease III)
- ITGA2B (integrin subunit alpha 2b)
- DSG2 (desmoglein 2)
- IFI44L (interferon induced protein 44 like)
- AURKA (aurora kinase A)
- YRDC (yrdC N6-threonylcarbamoyltransferase domain containing)
- EIF4B (eukaryotic translation initiation factor 4B)
- CNOT3 (CCR4-NOT transcription complex subunit 3)
- IER3IP1 (immediate early response 3 interacting protein 1)
- MELK (maternal embryonic leucine zipper kinase)
- ALDOB (aldolase, fructose-bisphosphate B)
- HSPH1 (heat shock protein family H (Hsp110) member 1)
- ITSN1 (intersectin 1)
- APOE (apolipoprotein E)
- PEA15 (proliferation and apoptosis adaptor protein 15)
- C6orf62 (chromosome 6 open reading frame 62)
- CCDC144A (coiled-coil domain containing 144A)
- NFKBIE (NFKB inhibitor epsilon)
- ITGB4 (integrin subunit beta 4)
- DTL (denticleless E3 ubiquitin protein ligase adapter)
- WWOX (WW domain containing oxidoreductase)
- ASRGL1 (asparaginase and isoaspartyl peptidase 1)
- BSPRY (B-box and SPRY domain containing)
- CNOT8 (CCR4-NOT transcription complex subunit 8)
- INPP5K (inositol polyphosphate-5-phosphatase K)
- CRY2 (cryptochrome circadian regulator 2)
- PTK2B (protein tyrosine kinase 2 beta)
- BATF (basic leucine zipper ATF-like transcription factor)
- C5 (complement C5)
- ANXA11 (annexin A11)
- SASH3 (SAM and SH3 domain containing 3)
- ALDH18A1 (aldehyde dehydrogenase 18 family member A1)
- SMC1A (structural maintenance of chromosomes 1A)
- ITGB5 (integrin subunit beta 5)
- CCL25 (C-C motif chemokine ligand 25)
- AKAP8L (A-kinase anchoring protein 8 like)
- RGS9 (regulator of G protein signaling 9)
- IGHM (immunoglobulin heavy constant mu)
- AAK1 (AP2 associated kinase 1)
- CDHR1 (cadherin related family member 1)

Down-regulated or lower (40):
AMDHD2, ANGPT2, AP1M2, APPBP2, AQP1, ARHGAP22, ARHGAP4, ARID1A, ASB1, ATG12, C1orf35, CALM1, CAPNS1, CASK, CDC14B, CDK10, COCH, COMT, COX7C, CPA2, DAXX, DCAF8, EIF4G1, ELF4, EYA2,
FGA, GAL, GCAT, HESX1, HFE, HLA-DOA, IREB2, ITGB5, NPRL2, OR10J1, OXCT1, POP4, PSMB10, PTPN1, TNFRSF4
